Gene list: Dht Androgen Effect Lncap GSE163539 1
Species: Homo sapiens
Database: Enrichr library RNAseq Automatic GEO Signatures Human
Study: GSE163539
Set type: genes differentially expressed between conditions of a GEO RNA-seq study

Up-regulated or higher (250):
NEDD4L, LCP1, PRAG1, HES2, KLKP1, FAT1, ZDHHC9, FHDC1, AKAP12, SPATA13, GSR, TNFRSF19, SHROOM3, TPM1, LRIG1, ERRFI1, NKX3-1, GOLGA2P10, SLC26A3, SNAI2, GOLGA2P7, IGFBP5, BCL2L1, CYP11A1, COX18,
COQ8A, HIPK2, HERC3, AZGP1, PGC, INTS10, C19orf48P, SLC43A1, CHPT1, TRGC1, ADRA2A, ST6GALNAC1, MAP2, GYG1, RIPOR2, OTULIN, LAMC1, WWC1, ABCC4, INPP4B, FOXD4, MBOAT2, ARSG, RUNX1, PACS1,
ELL2, PDIA5, CMC2, ATMIN, KCNN2, IGF1R, GRHL2, PPFIBP1, MAP7D1, SPOCK1, OSBPL8, NPPC, ZNF589, PTPRJ, GLUD1, FYRD1, ZNF697, HPGD, SOX4, FKBP5, ADAM7, C2orf76, SLC25A33, RASSF3, ZBTB16,
DNAH5, KIF22, MNMIP1, MALT1, AADAT, POLR3E, TUBB3, THRB, KLK3, GREB1, ZMIZ1, FZD5, FXYD3, UGT2B11, HEBP2, BCAP29, ALDH1A3, NR4A1, GLRX, MINDY4, TMEM268, PAK1IP1, SLC16A6, EFCAB12, TSKU,
LRRFIP2, MAF, HES6, CDYL2, CADM2, IRS2, SASH1, CRISPLD2, SLC38A2, TRPM8, H4C8, OCRL, ELOVL7, MICAL1, CHRNA2, MICOS10, CENPN, SLC38A4, SELENOP, KRT72, PSMD8, MRPS18A, DUS1L, SLC25A37, C1orf116,
GPR158, KRT73, KLK2, TMEM109, THRAP3, UGDH, CSGALNACT1, MPC2, STEAP1, SPON2, SMS, KLF15, SERINC5, ACACA, ELOVL5, NHERF2, FBXO38, RAB31, ERVK3-1, KCNMA1, HOMER2, ODC1, DBI, ZNF385B, WDR41,
PTPRM, OR7E47P, MAZ, GALNT7, PLPP1, SOCS2, KIAA0040, ACSL3, ARFGEF3, ABCC1, ANKH, LDLRAD3, PAGR1, ASRGL1, FASN, TBC1D8, AFF3, B2M, PRKCA, PEX10, ZBTB10, CLGN, SORD, F5, SGK1,
PEA15, OTULINL, BEND4, GNB4, CAPZB, NFKBIA, IRS1, SLC36A1, ENDOD1, NNMT, ADAMTS1, SLC45A3, PDE9A, CD320, SLC2A3, MANF, GNMT, CBLL1, MTOR, TMPRSS2, AL078584.1, GLYATL1, PSMA6, UAP1, DCXR,
TNFRSF10B, BTG1, EAF2, MEAF6, BHLHA15, PLPP5, RAB27A, EML1, ATP1A1, SLC15A2, KLK4, MTMR9, C1orf21, MPZL1, DLG2, ZBTB24, DIPK2A, ZNG1A, MIPEP, KLHL29, PASK, UGT2B28, RAB3B, SEMA3C, ABHD2,
HACD2, RHOU, TENM1, ARHGAP26, CDC42EP3, LOX, PRRT2, SORD2P, STEAP4, LPAR3, STK39, SPDEF, SMPD2, LYPLAL1, RHOBTB2, DUSP4, STK17B, CAMKK2, CNDP2, PMEPA1, MCCC2, CREB3L4, PDLIM5, DHCR24, AKAP1

Down-regulated or lower (250):
ABCC5, ABTB2, AC090094.1, ACKR3, ADD3, ADGRA2, ADRA2C, AIDA, AKTIP, AMIGO2, ANTXR1, ARHGAP28, ARHGAP29, ASAP2, ASPH, ATP11A, ATP11C, ATP1B1, ATP2B1, ATXN1, BAMBI, BARD1, BCAR3, BMERB1, BMF,
BNIP3L, C1QTNF6, CA9, CACNA1B, CAMK2N1, CAPN5, CBLN2, CCND1, CCNG2, CCNI, CDK8, CDON, CHAC1, CLU, COL16A1, COLEC12, CPE, CT476828.20, CTSH, DAPK1, DAPK2, DBP, DDC, DEGS2, DEPTOR,
DGKD, DLL1, DLX3, DPYSL2, DSP, DUSP5, DYNLT3, EBF2, EEIG1, EEPD1, EGLN3, EGR1, EIF4E3, ELF3, ENC1, EVX1, FAM131B, FAM167A, FAM177B, FAM43A, FAXDC2, FBXO2, FKBP1A, FN1, FOLH1,
FOS, FOXN3, FRAS1, FTH1, GASK1B, GATA2, GBP2, GDPD1, GFOD1, GLI2, GLI3, GLIS2, GLP1R, GPCPD1, GPER1, GPI, GRB10, GULP1, GUSBP1, HEG1, HIBADH, HMGCS2, HMOX1, HOXC12, HOXC13,
ID1, ID2, IGFBP3, IHH, IL1RN, IL36RN, INPP5J, IRF1, IRF2BP2, IRF6, ITGA2, ITGA3, ITPKA, ITPRID2, KCNG1, KCNK5, KDM6A, KLHL2, KRT80, KSR2, LASP1, LDOC1, LGALS8, LHFPL2, LMO4,
LNX2, LONRF2, LOXL1, LRBA, LRRC31, LRRN1, LUZP2, LYPD6, MACIR, MAN1A1, MAN1C1, MANEA, MAP1B, MATN2, MIA3, MMP16, MYLK, MYRIP, MYT1, NATD1, NCAM2, NCDN, NCOA3, NCOA7, NEDD9,
NETO1, NEURL1B, NFIX, NR1D1, NRXN2, NUDT4, OCLN, P4HA2, PAG1, PAK1, PALS1, PBX1, PCED1B, PIM1, PKIB, PKP4, PLA2G4D, PLPPR1, PPARD, PPFIA2, PPP1R14C, PPP2R2A, PREX1, PRKAR1A, PRKD1,
PTEN, RAI2, RBL2, RBPMS, RCAN3, RIMS4, RNF19A, RNF208, ROR2, SAMD11, SCN4B, SCNN1B, SCNN1G, SDAD1P1, SDCBP2, SELENBP1, SEMA6A, SEMA6B, SESN3, SH3BP5, SLC30A3, SLC5A1, SLC6A19, SLC6A20, SLC7A5,
SLC9A1, SLC9A3, SLC9A7, SLFN5, SMARCD3, SORL1, SOWAHB, SPEG, SRCIN1, SRD5A3, SRGAP3, SRMS, SSTR5, ST3GAL1, ST7, STBD1, STC2, STXBP5L, SUSD4, SYNM, SYNPO, SYTL2, TGFB1, TLE1, TLE3,
TLL1, TM7SF2, TMEM144, TMEM184C, TMEM38B, TMOD1, TNFRSF21, TNFSF15, TNIK, TP53INP1, TRIB1, TRIM54, TSPAN3, TSPAN5, TSPAN7, TULP4, UGT2B15, UGT2B17, USP54, VGLL4, VPS54, WNT5A, YPEL2, ZFTA, ZYX
